Gene set: adenosine triphosphate 5957 human GSE30903 sample 3218
Species: Homo sapiens
Database: Enrichr library Drug Perturbations from GEO
Study: GSE30903
Set type: genes differentially expressed after treatment with a drug or compound
Resource: http://www.ncbi.nlm.nih.gov/geo/

Up-regulated or higher (367):
ABHD17C, RPLP0, SLC2A14, CYTL1, SURF4, TXNRD1, P2RX5, SLC5A3, MTCH1, BZW1, TAF7, CCL7, RAB5IF, ARRDC4, OAT, TNFAIP6, CXXC5, CHCHD2, MEST, HMOX1, SLC7A11, DYNLT1, YWHAZ, CCL4, LUZP6,
CLDND1, ID2, MYL12B, CHST11, SMIM3, ARF4, GALC, HLA-G, RALA, ZFP36, TUBA1A, CD14, MT-ND2, PRKAR1A, TPSAB1, IL10RA, FAM107B, PKM, LAPTM4A, SLC7A5, GPR183, MKNK2, MRFAP1, ARL6IP1, ATP8B4,
NPTN, SLC39A8, NAMPT, ATP1B3, STAT3, MT2A, NFKBIZ, SERPINB9, CRLF2, ITM2A, PSMB3, TIMP1, AP2M1, SERPINA1, CYTIP, CSTA, YWHAG, SMYD3, LIMS1, HSPA13, SPCS2P4, PLP2, SWAP70, SERINC1, BNIP3,
PTP4A2, ACTR2, ARPC2, DEK, GSTO1, EREG, SOD2, MLLT11, HLA-B, NDUFS5, CTSL, CDKN1B, EEF2, RAB10, RALGDS, LILRA3, PIM3, STARD3NL, CEMIP, CLEC2B, MAFF, LAPTM5, RAB6C, COX7A2, CHST2,
KYNU, NFKB1, ETS2, RPS6KA3, HSP90AA1, CD82, TUBA1C, DUSP6, GNA15, LPCAT1, GLO1, HCK, RAC2, MT1HL1, TREM1, GLYR1, SOCS3, KIT, PLAUR, SAMSN1, MMADHC, H3-3B, MCL1, SLC16A10, HNRNPA0,
EIF2S2, CCL3, ATF4, SLC27A2, CXCL8, H3P6, TMEM50A, ITGAE, SELENOP, IMPA1, EIF4A3, SEC61B, STK26, PABPC3, MT1F, ANXA1, RASD1, F13A1, THBD, CYP1B1, LCP1, BCL2A1, MMP1, TUBA1B, HILPDA,
CXCL1, MAT2B, LGALS1, PSMA6, ADAMDEC1, CXCL3, CSRNP1, GJB2, TUBB4B, TM9SF2, ADORA2A, ARLN, HLA-C, LOC285628, NDUFV2, ENO1, RNASE2, JOSD1, H4C3, PPIF, RASSF5, IL7R, MXD1, HIF1A, HBG2,
FTH1P5, HBB, SNRPD2, COXFA4L3, HMGN3, CRELD2, IQGAP2, IL24, FAM117A, LILRB1, RACK1, PGAM1, HNRNPK, HSPA1A, TNFAIP8, PNRC2, RUNX3, LYN, SEC61G, UGP2, TXNIP, TRGC2, IL19, MSN, RAB13,
MIR1244-3, RPL36AL, TUBB, AZIN1, CD93, PTPRC, IL1B, EVI2A, CHN2, ALOX5AP, HLA-F, IER5, ACTB, CTSG, NRIP1, RABAC1, PFKFB3, CXCL2, MT1E, RAB31, SNX9, PLIN2, SH3BGRL3, CPA3, INSIG1,
COMMD3, VCAN, AQP9, TNFAIP3, TNIP1, MRPS6, ARCN1, CCL20, IFITM2, DYNLL1, ZFAS1, SLC2A3, RNF149, SOX4, ACTN4, GSDME, RYBP, RFTN1, PTGS2, PTGES3, CIAO2B, CD55, NINJ1, GAPDH, GPR65,
SSR4, TMEM167A, IRX3, PDE4B, S100A10, PSMC1, MT1X, C12orf75, TARP, FCER1G, DDIT4, C3AR1, TXNDC5, SNHG6, PLSCR1, IL6, MORF4L1, TAGLN2, SLC44A1, GOLPH3, CEBPB, MYL6, EMP3, CEBPA, MT1H,
PSMB4, DEGS1, DNAJA1, ATP13A3, COXFA4, GBE1, TMSB10, PABPC1, EIF3L, VDAC2, TLR2, PDCD10, CXCL5, IL2RG, SPINK2, PNRC1, STAP1, G0S2, ZMIZ1, CCR7, BNIP3L, BACC1, EIF4G2, TPI1, NFKBIA,
UBC, METRNL, COX6C, P4HB, TFRC, STAM, HLA-A, GCSAML, SINHCAF, CD99, MTHFD2, TRBV27, SRSF5, RHOG, CD81, HSPA5, ARL6IP5, IER3, FAM162A, WDR82, BHLHE40, PGK1, PTTG1IP, SARAF, MORF4L2,
BTG1, PACSIN2, THBS1, CD53, NORAD, ARHGEF6, PPBP, TNFRSF1B, CCL2, ADM, GABARAPL2, PIK3AP1, HBD, NDRG1, SERPINB2, SNX3, SLC38A2, RAB33A, CSF2RB, CALM1, SUSD6, CHST15, RPN2, STAT4, FTH1,
TMBIM6, LPXN, ATP10D, SKP1, PSMA1, RAP1B, CREG1, CDC42SE2, NFIL3, ENO2, KLF10, HBA1, IL1RN, CHSY1, CFL1, HLA-E, RGS18

Down-regulated or lower (233):
ABHD3, ACP5, ACTG1, ADA2, ADD3, ADI1, ANKRD28, ANKRD36B, ANP32B, AP1G2, APEX1, ARHGAP45, ARHGDIB, ASAH1, ATG16L2, ATP6V1F, B2M, BLVRB, C16orf54, CAPG, CBX3, CCDC152, CCNG1, CD300LF, CD302,
CD37, CD69, CDC42EP3, CDIPT, CEBPD, CIAO2A, CRYBG1, CST7, CSTB, CTSB, CTSS, CYFIP1, DCAF6, DMXL1, EEF1A1, EEF1A1P9, EEF1B2, EEF1G, EGR1, EIF2A, EIF3M, EIF4A1, ERP29, FAU, FBXL5,
FCN1, FGR, FLT3, FOLR1, FTL, FUCA1, FXYD5, GABARAP, GIMAP2, GLRX, GPNMB, GPX1, GRN, GSTP1, H2BC12, HEBP1, HERC2P9, HEXB, HLA-DMB, HLA-DPA1, HLA-DRA, HLA-DRB1, HLA-DRB3, HLA-DRB5, HMGB2,
HMGN1, HMGN2, HNRNPH1, HPGDS, HSD17B11, IDH1, IER2, IFI30, IGF2R, IRF8, ISCU, ITGAL, JCHAIN, KCTD12, KYAT3, LGALS3, LINC01003, LMO2, LOC100131564, LOC100131993, LOC100134445, LOC100190986, LOC100272216, LOC100507625, LOC100510649,
LRRFIP1, LTA4H, LY86, LYL1, LYZ, MACROH2A1, MALAT1, MNDA, MPEG1, MT-CO1, MT-ND3, MT-ND4, MYL12A, NACA, NACA4P, NAGK, NCF1C, NCF2, NCOA4, NDUFB9, NISCH, NME1-NME2, NOTCH2NLA, NPC2, NPIPB5,
OLIG1, OXA1L, P2RY8, PAN3, PGF, PLAC8, POLR2J2, PPT1, PRAM1, PROM1, PRPF38B, PRR11, PSAP, PSMG2, PTGER4, PTMAP5, PTPN6, PYCARD, QARS, QNG1, RASSF3, RBM3, RFLNB, RNASE6, RNF135,
RPL10A, RPL11, RPL12, RPL14, RPL18AP3, RPL19, RPL22, RPL23A, RPL26, RPL27, RPL29, RPL30, RPL32, RPL34, RPL35, RPL36A, RPL39, RPL41, RPL5, RPL6, RPL7, RPL7A, RPLP1, RPS13, RPS14P3,
RPS15, RPS18, RPS19, RPS2, RPS20, RPS21, RPS25, RPS26, RPS27, RPS27A, RPS29, RPS3, RPS3A, RPS4Y1, RPS5, RPS7, RPS8, RPS9, RPSA, RRAGD, RSL24D1, S100A4, S100A8, S100A9, SAMHD1,
SDCBP, SEM1, SERINC5, SERPINB1, SGK1, SGK3, SLC25A3, SLC25A5, SLC25A6, SORL1, SRP9, SRSF2, STXBP3, SUCNR1, SYNE3, TALDO1, TARBP1, TDP2, TKT, TMEM138, TNFSF13B, TOMM6, TOMM7, TPT1, TTC14,
TYROBP, UFC1, UMODL1, UQCRB, VAMP8, ZNF185, ZNF721, ZNG1A
